Gene list: Dacinostat
Species: Homo sapiens
Database: Enrichr library LINCS L1000 Chem Pert Consensus Sigs
Set type: genes differentially expressed after treatment with a drug or compound
Resource: https://maayanlab.cloud/sigcom-lincs/#/Download

Up-regulated or higher (247):
AAMDC, ABCD3, ACOT7, ADAM10, ADCY9, ADH1B, ADRB2, AGTPBP1, AHCYL1, AKAP12, AKR1B10, ALDOB, ALDOC, ANO10, ARHGAP29, ARHGEF18, ARHGEF3, ARL3, ATOX1, ATP1A1, ATP6V1A, ATP6V1D, BLVRA, BLVRB, BNIP3L,
BRD3OS, C4BPA, CA2, CACNA2D2, CAP1, CAPZB, CARMIL1, CAV1, CAV2, CBR1, CCNA1, CCND3, CD55, CDKN1A, CDKN1C, CETN2, CFD, CHMP2A, CITED2, CNN3, CP, CPA3, CPD, CPS1, CPVL,
CRABP2, CREG1, CRK, CSRP1, CTR9, CYB5A, CYB5R1, CYFIP2, DCTN3, DHRS2, DNAJB1, DSTN, EDN3, EDNRB, EIF5A, ELOB, ENAH, EPHX1, EZR, FABP7, FADS3, FAM117A, FBLN5, FKBP1B, FOXO4,
FUCA1, FYN, G6PD, GABARAPL2, GALNT10, GATM, GCDH, GDE1, GLO1, GLRX, GM2A, GMCL1, GNAI2, GOLGA7, GPD1L, GPX3, GRK5, GRN, GSTA1, GSTA4, HEBP1, HIBCH, HLTF, HPCAL1, IDI1,
IER3, IFI6, IFIT1, IFT27, IFT52, IFT57, IMPA2, INSIG1, IQGAP2, ISG15, ITM2A, ITM2C, JARID2, JPT1, KIF5C, LANCL1, LAPTM4B, LGALS1, LGMN, LIMCH1, LIPA, LPXN, LTA4H, MAGEA3, MAGEB2,
MAN2B1, MAOB, MARK4, MCAM, MGST3, MLF1, MMD, MNAT1, MPC1, MSMO1, MT1X, MTUS1, NARF, NCAM1, NDN, NDNF, NDRG3, NELFE, NEU1, NHERF1, NIPSNAP1, NIT1, NLRP2, NME7, NOSIP,
NPC1, NQO2, OAT, OPN3, ORMDL2, OSBPL8, PAPSS1, PCMT1, PCYOX1L, PDE6D, PDP1, PEG10, PEX3, PIK3R4, PIN1, PLA2G15, PLAAT3, PNMA2, POLG2, POP5, POR, PRAF2, PRDX1, PRKACA, PRKAR2B,
PRSS3, PTGDS, PTPN1, RAB11FIP1, RAB5C, RABAC1, RAP1GAP, RBKS, RCAN1, RHOB, RPS6KA1, RPS6KA2, RRAGA, RRAS, RUVBL2, SCGB1A1, SCPEP1, SEMA3A, SERPINA5, SERPINB9, SERPINE2, SF3B5, SGCE, SH3BGRL3, SKAP2,
SLC1A1, SLC25A4, SOX11, SPA17, SPCS1, SPINK2, SPTSSA, SRD5A1, SRP54, SSBP2, ST3GAL5, STAT1, STK17A, STN1, STOM, STUB1, STX7, STXBP1, TCFL5, TFPI, TFPI2, TIAM1, TIPARP, TKTL1, TM7SF2,
TMEM14A, TMSB15A, TNC, TNFSF10, TPD52, TPD52L1, TRAK2, TRAPPC4, TSPAN13, TSPAN7, TSPYL5, TUBA1A, TUBA4A, TUBB2A, TUBB2B, TUFM, UBE2L6, VAT1, VNN1, WDTC1, WWTR1, ZNF277

Down-regulated or lower (248):
SLC35F2, FKBP11, TP53, TNPO1, FAM193A, APOBEC3B, IL17RB, DLG5, CBS, EPCAM, HEXA, MSLN, GBE1, COMT, KRT5, HOXB6, HDDC2, DKC1, HSPH1, GPX1, P4HTM, RTP4, CCL8, NSD2, HMGB2,
UFC1, ALDH5A1, EIF5, ITGB5, STAG2, ZBTB20, NMI, COL18A1, STAG1, ELF4, RAB11FIP2, ZBTB1, DCTD, ZNF282, PLAUR, KEAP1, KDM5D, SLC35D1, COL5A2, NSMAF, ADI1, NRIP1, RNF6, SLC27A2, TSKU,
WEE1, UPF3B, GSTO1, FASN, MRPL15, STAT6, CCL2, RAB25, SHMT2, CTSK, TRIB3, PHF11, LMNB2, S100A2, DRAM1, SPR, MECOM, PDIA3, CDK2AP1, FOSL1, MPDU1, CXCL14, ATF5, RAMP1, NME4,
REPIN1, SUCLG2, ACYP2, SPAG7, PCLAF, FERMT1, ATF1, PDE4A, YBX3, SLC16A1, SREK1, PARVB, HDGFL3, ZBTB38, KRT13, XBP1, TIMELESS, NUP58, ING3, GALNT12, PSMA4, EGFL6, PHF2, OGFOD3, NDUFB2,
CEBPG, DDX21, SPRY2, LANCL2, MUC5B, CBR3, PPIF, ECPAS, PRC1, MUC16, FZD10, GAD1, CRTC3, CXCL11, POSTN, SUV39H1, CTPS1, MSRA, CREBBP, QPRT, ASPN, ST6GALNAC2, TYMS, HMGB1, HNRNPA1,
NEK3, SLC7A1, ANKRD10, CXCL13, CEBPD, AZU1, MSMB, TRIM29, ST7, NETO2, RAD23B, TLK1, UBE2C, DUT, TEAD4, IRAK1, SENP6, EXOSC8, NFKB1, ABCC4, VEGFA, ESR1, MAPK6, USP3, ECM1,
AKAP8, ADGRA3, PATZ1, CCND1, MTA1, CDC25A, STEAP3, HOXB7, FST, IDO1, ANGPTL2, HDGF, KLHL21, ACAT2, KRT14, LOXL1, COL3A1, PMF1, TGFB1I1, SERPINF1, GSAP, HOXA10, FAS, NID1, PDGFA,
OBSL1, SPATA20, GATAD1, GPNMB, COL6A2, GPX7, TM9SF3, PTX3, STC2, ARHGEF2, NNT, SPARCL1, MFAP5, FIS1, NT5E, MCM9, EOGT, NAXD, MCM5, NUPR1, ANP32B, APOL1, PLBD1, SCUBE2, TRIM22,
LRRC15, MAST4, GTF3A, RPS4Y1, USP22, LMNB1, FBN2, SERPINH1, DPP3, PSMB8, PCBD1, MICALL1, SERPINA1, TCEAL1, TWF1, CXCL10, CRTAP, PSMB10, SORBS3, TCERG1, ZWINT, RPL10, FXN, DEK, MXRA5,
SPRR3, AVEN, CHD1L, KRT17, ZFP36L2, LRRC41, MZT2A, COL4A1, CASD1, FOXM1, FXYD3, RCN1, LOX, ZBED1, EIF1AY, RNH1, TNFAIP6, MDK, JADE2, SMYD2, VBP1, EMP3, FHL2
